Set: PCGF3
Species: Homo sapiens
Database: Harmonizome dataset CM4AI KOLF21J CRISPRi Gene Perturbation Atlas
Description: polycomb group ring finger 3. The protein encoded by this gene contains a C3HC4 type RING finger, which is a motif known to be involved in protein-protein interactions. The specific function of this protein has not yet been determined. [provided by RefSeq, Jul 2008] (NCBI Entrez Gene Database, 10336)
Set type: gene perturbation
Association: gene-gene perturbation associations by differential expression of gene A following perturbation of gene B
Measurement: gene expression by RNA-seq

Increased expression (237):
NRN1, CD1D, TXNDC8, FABP1, MGAM2, TM4SF5, TNFSF15, IQCJ, GSTM2, PTAFR, GJB3, SCN2B, LOC102723564, AKR7L, FABP9, HNF4A, MAMSTR, SOX1, PDE6C, NYAP2, GRHL3, DNAJC5G, NR1H4, MAP3K7CL, LYVE1,
C6orf58, HSD3B7, LCN12, PSCA, GMNC, S100A1, HBZ, CPLX3, OVCH1, AIPL1, LDHC, TNFSF9, NXPH4, ABCG5, SLC9C2, LILRB3, SIGLEC9, RSPO3, SSTR5, GYPB, MFAP4, PBOV1, MYOM3, KCNRG, SLC39A5,
EVPL, SPDYE6, LRTM3, DERPC, SELE, ALDOB, GBP4, PNLIPRP1, NEURL3, MIOX, WNT16, TSPAN1, SERPINA1, CPHXL2, PLAAT4, G6PC1, SPMIP9, PNMA6F, FAM240A, CIMAP1D, CFAP97D2, SPAAR, LY6L, IHO1, MEIOSIN,
GSTT4, GCSAM, C4orf50, NDP, C1orf162, DNASE2B, CATSPER4, C3orf80, ZSWIM2, PCDHB11, FOXD1, HDC, LIPJ, ELAVL4, IL5, MYH15, TSPO, CLVS1, OR13H1, BEST3, ABCB11, TMEM119, PNPLA1, PLEK2, ALG10B,
MS4A13, NPFF, DNMT3L, HES2, NTSR2, GFI1B, CCL27, KCNK7, CSF2RB, DYDC1, ADCY7, HCRT, QNG1, CPSF4L, NOX1, CCDC154, A3GALT2, PCDHGB5, ACSM5, OR1B1, TMEM51, GPR50, CEACAM16, TMEM150B, CMTM5,
GABRD, HP, MBOAT4, TIGD3, KLF1, WFDC5, PENK, F13B, UBXN10, NCR3, KRTAP3-1, CLUL1, LMAN1L, GLIPR1, SERPINB3, SLC17A6, NT5C1A, UBAC1, SIGLEC15, FAM177B, C11orf16, SPINK9, TRIM55, C2CD4A, IL1A,
ZFP92, FAM135B, ARL13A, AMN, GCNT3, GCM1, OR4D2, CHRDL2, SOST, SHISA3, ANXA1, CD8A, ADAM29, SGCA, TRAM1L1, TGM7, FOXP3, FOXB2, GABRG1, NNMT, MS4A6A, CLCNKA, APOL6, CLCA1, KCNJ15,
KCNS2, TBC1D28, PRAM1, RBP3, LIMS3, CROCC2, RNASE8, PLGLB2, MNX1, DBH, AMER2, ROM1, ALDH8A1, PASD1, AOC1, LRRC38, OTUD6B, PIK3R4, SLC50A1, FAS, PRTG, MSI2, SLC17A9, CNTN2, SLC25A12,
PACSIN1, AUTS2, SELENON, JUP, MPPED1, UQCRC1, LYPD5, GRINA, TUBGCP3, SLC71A1, NOMO3, PSD4, FAM107A, PKP2, ADD2, ZKSCAN4, COL5A2, UBXN7, NAIF1, NDRG3, SNX4, ZFP41, CBLB, NAB2, TAFA2,
PGGT1B, ASPSCR1, EDF1, RNF19B, CREB3L1, SPR, H4C13, ADAM19, PRR12, FBRSL1, WDR54, CDH4

Decreased expression (108):
- NPRL3 (NPR3 like, GATOR1 complex subunit)
- IFI27 (interferon alpha inducible protein 27)
- SPOCK2 (SPARC (osteonectin), cwcv and kazal like domains proteoglycan 2)
- PPP1R3C (protein phosphatase 1 regulatory subunit 3C)
- SAP25 (Sin3A associated protein 25)
- AGBL4 (AGBL carboxypeptidase 4)
- LY6G5C (lymphocyte antigen 6 family member G5C)
- PCDHA1 (protocadherin alpha 1)
- KLHL31 (kelch like family member 31)
- TRIM68 (tripartite motif containing 68)
- CPED1 (cadherin like and PC-esterase domain containing 1)
- CD34 (CD34 molecule)
- PROKR1 (prokineticin receptor 1)
- PDZK1 (PDZ domain containing 1)
- PGAM2 (phosphoglycerate mutase 2)
- DLL4 (delta like canonical Notch ligand 4)
- LGR5 (leucine rich repeat containing G protein-coupled receptor 5)
- TERF1 (telomeric repeat binding factor 1)
- PI15 (peptidase inhibitor 15)
- CHRNB2 (cholinergic receptor nicotinic beta 2 subunit)
- FBXL7 (F-box and leucine rich repeat protein 7)
- WDR89 (WD repeat domain 89)
- SUSD2 (sushi domain containing 2)
- FCGR2A (Fc gamma receptor IIa)
- LAIR1 (leukocyte associated immunoglobulin like receptor 1)
- OSGIN1 (oxidative stress induced growth inhibitor 1)
- CFAP119 (cilia and flagella associated protein 119)
- KLHL10 (kelch like family member 10)
- LMNTD2 (lamin tail domain containing 2)
- AANAT (aralkylamine N-acetyltransferase)
- HCLS1 (hematopoietic cell-specific Lyn substrate 1)
- C2orf72 (chromosome 2 open reading frame 72)
- ZCCHC18 (zinc finger CCHC-type containing 18)
- CTF1 (cardiotrophin 1)
- LRRC43 (leucine rich repeat containing 43)
- PIWIL4 (piwi like RNA-mediated gene silencing 4)
- CLDN23 (claudin 23)
- NPM2 (nucleophosmin/nucleoplasmin 2)
- CFAP52 (cilia and flagella associated protein 52)
- ZKSCAN7 (zinc finger with KRAB and SCAN domains 7)
- DLK1 (delta like non-canonical Notch ligand 1)
- H4C3 (H4 clustered histone 3)
- MROH5 (maestro heat like repeat family member 5 (gene/pseudogene))
- CYTH2 (cytohesin 2)
- LRRC75B (leucine rich repeat containing 75B)
- FBXW11 (F-box and WD repeat domain containing 11)
- NUTM1 (NUT midline carcinoma family member 1)
- RAD1 (RAD1 checkpoint DNA exonuclease)
- TMEM114 (transmembrane protein 114)
- CDH9 (cadherin 9)
- NAALADL2 (N-acetylated alpha-linked acidic dipeptidase like 2)
- MATR3 (matrin 3)
- SENP2 (SUMO specific peptidase 2)
- ARK2C (arkadia (RNF111) C-terminal like ring finger ubiquitin ligase 2C)
- B3GALT1 (beta-1,3-galactosyltransferase 1)
- GALNT14 (polypeptide N-acetylgalactosaminyltransferase 14)
- KIF13A (kinesin family member 13A)
- CARS1 (cysteinyl-tRNA synthetase 1)
- ZFYVE9 (zinc finger FYVE-type containing 9)
- ARV1 (ARV1 fatty acid homeostasis modulator)
- VIPAS39 (VPS33B interacting protein, apical-basolateral polarity regulator, spe-39 homolog)
- RIOX1 (ribosomal oxygenase 1)
- RNF166 (ring finger protein 166)
- MGAT4C (MGAT4 family member C)
- RUFY2 (RUN and FYVE domain containing 2)
- LINC02983 (long independently transcribed non-coding RNA 2983)
- XYLT2 (xylosyltransferase 2)
- PCNX4 (pecanex 4)
- SLC26A3 (solute carrier family 26 member 3)
- ADCY10 (adenylate cyclase 10)
- CCDC33 (coiled-coil domain containing 33)
- PSME4 (proteasome activator subunit 4)
- RPL12 (ribosomal protein L12)
- WIZ (WIZ zinc finger)
- KRT8 (keratin 8)
- TVP23A (trans-golgi network vesicle protein 23 homolog A)
- RPS4X (ribosomal protein S4 X-linked)
- KREMEN2 (kringle containing transmembrane protein 2)
- MAPT (microtubule associated protein tau)
- ALDH9A1 (aldehyde dehydrogenase 9 family member A1)
- TLCD2 (TLC domain containing 2)
- APOA1 (apolipoprotein A1)
- COX6A1 (cytochrome c oxidase subunit 6A1)
- TNFRSF11A (TNF receptor superfamily member 11a)
- RAB19 (RAB19, member RAS oncogene family)
- TENM1 (teneurin transmembrane protein 1)
- ABHD10 (abhydrolase domain containing 10, depalmitoylase)
- PIN1 (peptidylprolyl cis/trans isomerase, NIMA-interacting 1)
- DOCK2 (dedicator of cytokinesis 2)
- NRN1L (neuritin 1 like)
- SNRPN (small nuclear ribonucleoprotein polypeptide N)
- CDK6 (cyclin dependent kinase 6)
- NLN (neurolysin)
- CTU2 (cytosolic thiouridylase subunit 2)
- RPSA (ribosomal protein SA)
- ZNF829 (zinc finger protein 829)
- KANK1 (KN motif and ankyrin repeat domains 1)
- KCNQ3 (potassium voltage-gated channel subfamily Q member 3)
- MRPS26 (mitochondrial ribosomal protein S26)
- SUMF1 (sulfatase modifying factor 1)
- CCDC88C (coiled-coil and HOOK domain protein 88C)
- DZIP3 (DAZ interacting zinc finger protein 3)
- RPL41 (ribosomal protein L41)
- HACD2 (3-hydroxyacyl-CoA dehydratase 2)
- RPS29 (ribosomal protein S29)
- UBE4A (ubiquitination factor E4A)
- BCAS2 (BCAS2 pre-mRNA processing factor)
- UQCC5 (ubiquinol-cytochrome c reductase complex assembly factor 5)
